Organism: Homo sapiens
Source: Enrichr library LINCS L1000 Chem Pert
Set type: genes differentially expressed after treatment with a drug or compound
Resource: https://clue.io/

Up-regulated or higher (49):
CLEC2B, RAB11B, HEBP1, ABCC3, CD84, EPB41L2, FAM13B, KLK10, CREB3L1, SIRT3, ALDH9A1, ATP2B2, GLO1, LBR, AP1M2, KBTBD2, CCNH, ARID3B, ATF6, DUSP3, CCL5, ATG9A, AURKA, ITSN1, NFIL3,
BRF2, BBS4, ISG20, CAPZB, DCUN1D4, AOX1, ANGPT2, AGPAT1, APBB2, IFNA2, NCKAP1, KDM6A, CCDC25, CPNE3, CMAS, APOOL, CLEC1B, BMAL1, DNAI2, GPER1, BMP2K, B3GALT1, ALDOA, CCHCR1

Down-regulated or lower (36):
LHFPL6, PPWD1, PNLIPRP2, ELP1, NEU2, IGFBP1, TALDO1, HUNK, BEX4, ENSA, NRIP3, HUS1, MIA2, NRP1, LASP1, PPIE, CAST, EDEM3, PPP6R1, GABBR1, ATP2A3, RTN3, TGM2, IL17RC, KLHL26,
LIN7A, ZNF355P, EDEM1, LOX, CALCRL, TAF6, HTR3A, IMPDH1, SULT1E1, PPP2R5D, CLU

Set: CPC008 HT29 6H-ncgc00188488-01-10.0
